Organism: Homo sapiens
Source: Harmonizome dataset NIBR DRUG-seq U2OS MoA Box Gene Expression Profiles
Set type: drug perturbation
Association: gene-drug perturbation associations by differential expression of gene following drug perturbation
Measurement: gene expression by RNA-seq

Increased expression (312):
UPP1, TIMP1, MT2A, ATP6V0B, SQSTM1, TRIB3, CEBPB, SPRR2D, CD63, LARP6, RPS18, GDF15, SLC3A2, PFDN2, FTH1, TRMT112, GALE, ITM2C, BLVRB, SFTPA2, EIF4EBP1, VGF, RPL37, DDIT3, CYSTM1,
SLC1A5, HMGA1, BLOC1S1, ATF4, ECI1, GSTO1, CTSB, TSTD1, TMBIM6, RNASEK, OCIAD2, MYCT1, EIF3D, SERF2, OLAH, SPRR2A, CCL3, EIF3C, YIF1A, MRPL13, FAU, GLRX, NME1-NME2, EIF1, PFN1,
DCDC2C, COPRS, RNF181, RPS27, FTL, SPNS1, SSR4, KLHDC7B, RPS5, RPS2, BEX2, RPL28, PHC2, RPL36, TMEM147, PPP1R15A, SSR3, MT1E, RPLP2, MZT2B, LAMA1, GPX4, MILR1, RNF145, TIMM10,
MMP3, MFSD2B, AURKAIP1, POLR2I, MAP1LC3B2, LONP1, EEF1AKMT4, RACK1, BEST1, NDUFA11, NUPR1, SNX8, MZT2A, LAMTOR1, TSLP, PSMB3, JTB, LCN2, PABPC1L, ETV5, MT1H, UBA52, ESRP1, EIF3K, RPL15,
GRN, GOLT1A, KIFC3, HRK, EXOSC4, UBALD2, EPAS1, AADAC, STOML2, FOSL1, BUD31, IRAK1, EEF1D, PYCR1, ATP5ME, SAT2, SUN3, OSCAR, ITGB5, RPLP1, MDK, ERCC1, RBCK1, RPL37A, ARHGEF2,
NENF, SMAGP, CIAO2B, CIB1, SLC66A1, RPL35A, MAP1LC3B, SDC4, WDR45, PSMD4, CST3, NEURL1, UXT, RPL18A, TMEM205, STX3, IMP4, ARF6, MYL12B, CNPY2, CDC20, SCG5, SLC25A39, ARC, RPL31,
RPL30, CCND2, DUSP2, EEF1B2, CTTN, TRIML2, BEGAIN, DMKN, SESN2, MRPL52, C12orf57, CATSPER1, COX4I1, RNASEH2A, LIN37, RRP9, RAD23A, SH2D5, TXNL4A, CASP4, PLK3, TRIB1, RUVBL2, ETV4, MFGE8,
SLC7A11, CHLSN, EDF1, SPX, CEBPG, CD22, SACK1G, SWI5, AVPI1, NHP2, TRIM25, RPL38, RPSA, RHOF, TAGLN3, EXOSC5, SMDT1, PPIE, SLC22A15, CLTA, CLEC1B, ARFGAP1, HMOX1, ALOXE3, VMA21,
PSMG4, IL11, SHC1, PSMG3, NOP10, PTX3, COPE, SCAMP3, EGFL7, GRINA, OSBP2, APRT, ANTXR2, SPHK1, SEC61A1, SGCG, KRT18, TNFRSF12A, SYTL1, CCL3L1, PSMD9, ATG101, LY6E, GPRC5C, IER2,
SHMT2, NDUFB7, NME2, SLC7A5, VAT1, PRELID1, RPP21, METRN, TIMM17B, GADD45GIP1, LURAP1L, PLIN2, SEC61G, KCNH8, S100A9, TAF10, SERPINB8, SP140, GPANK1, AAK1, ASNS, ARPC1B, DUSP5, ISG20, CLCN7,
RPL8, DYNLL2, JOSD1, BOLA2B, FAAP20, RSL24D1, MPG, MGLL, SLC25A6, IFI30, MCRIP2, DDIT4, XBP1, BTG1, NMRK1, MDH2, MRPL51, CELSR3, BEX4, MCTP1, HLA-A, FBXO32, LTAP1, GDAP1L1, SLC6A8,
PGPEP1, OAZ1, SLC43A3, TBCB, DMAC1, WSCD1, PPY, AP2S1, AUP1, FLYWCH1, CT45A10, HMGCL, MAFF, GPAA1, RPL26, RNASE1, TMEM258, IFT27, NKIRAS2, MAD2L2, MTLN, RELB, ARPC4-TTLL3, CDC42EP1, SLC30A3,
PLXNA2, GKN1, ALG3, NAPSA, GTPBP2, PI4K2A, MCL1, SLC35F6, SLC38A1, ARHGAP25, FAM50A, CSTB

Decreased expression (377):
ACTG1, S100A2, TAGLN, TPM1, TMSB4X, CLPTM1L, POTEF, JPT1, REXO2, EDN2, CRYAB, LAYN, TUBB, PDLIM1, MAGED1, GSTM4, PRDX1, SERPINH1, SPARC, AP1M2, PCLAF, PCLO, CPA4, XRCC6, FSTL1,
HAPLN1, ID1, GLS2, SCD, RBM3, NDN, HSPB1, S100A10, RRM2, CENPM, L1CAM, SH3D19, ERG28, ANXA2, PTRHD1, CNN3, VCP, KRT75, TPI1, PALLD, PEBP1, CLU, THY1, HNRNPD, MYL6,
CCDC80, CALM2, MCM3, NES, NREP, VPS72, FADS2, SDC2, STMN1, CYB5A, MMP24, NPPB, CLDN4, ANXA8L1, TUBB4B, SERPINE1, RPL34, WNT11, LMCD1, SUMO2, PRAME, TYMS, TUBA4A, RBP1, GADD45B,
LOXL1, DNAJB2, YWHAQ, DHCR7, ZXDB, TK1, UCP2, PGK1, PDLIM2, TGFBI, CAV1, ACKR3, DDAH2, S100A4, NONO, CCNE1, HSP90AB1, KANK2, CENPX, TNS1, CXCL14, MOB3B, OLFML3, HNRNPA2B1, PKM,
TFDP1, KRT80, SOX4, ATOX1, BMP4, MARCKSL1, MRPL14, MN1, JPT2, CNPY4, GPRC5A, MBOAT2, HDGF, COL18A1, TUBB6, FBXO2, ANXA6, TGFB2, PFDN1, HRCT1, SNRNP25, C1orf198, KRT8, PMEPA1, PLK2,
CSDC2, PDZD2, TAGLN2, PLCE1, RIPOR2, TNNT2, ANXA10, NAA38, RAP2B, TUFT1, EIF4G2, PCBP4, LOXL4, KRTAP2-3, TMEM14A, TMEM37, HSPA1A, ANO2, FOXS1, UBE2E3, UBE2C, COL1A1, COL16A1, SRSF2, ADGRG1,
DPYSL3, TRAPPC1, FXYD6-FXYD2, CCL26, CDK14, CD70, LCTL, IL18, CREB3L1, CRIP2, TMSB15B, RHOB, ALOX5, CAVIN1, BEX3, DNAJA1, SMIM29, MAB21L4, MYDGF, UBE2L3, STRA6, C1QTNF2, XPO1, NAP1L1, P4HA2,
SYNPO, LMBR1, ERH, IRS1, FZD2, EHD2, FOXO6, KRT14, FN3KRP, EDIL3, PCSK7, AKIP1, IGFBP5, PPP1R13L, TSEN34, PRDX3, GPC1, MCM6, HR, BIRC7, TOP2A, ADD1, DHX9, CDA, SLC33A2,
FLNA, GINS2, FDXR, DYNLL1, JUP, GLI2, YWHAH, ARL4C, CLIC3, SLC22A17, CCDC9B, CITED2, CDC42, HMGCS1, PPP1CC, CRABP2, PGRMC2, UGP2, ERBIN, BIK, UQCR10, HNRNPDL, CALB2, ARL3, DBI,
HACD3, SMARCB1, ANAPC15, USP39, PAFAH1B3, RHOA, TIMP3, PSD3, NDRG3, ADI1, HNRNPA1, DNMT1, RAB34, KIAA1671, LAMA5, LANCL2, SOAT2, TMEM98, MXD3, USP5, WNT5A, FDFT1, MTCH1, TUBB2B, VIM,
TNS3, EEF1A2, TRIR, APEX1, SNRPC, CDC42EP3, ID3, PCBP1, DCBLD1, SREBF1, MSL3, CDKN2C, TGM1, KRT81, KTN1, CSE1L, PPM1D, CCT7, SLBP, PRDX2, SAC3D1, SSBP2, ARSI, JUND, GNB1,
C1orf53, CS, MYH9, NFIB, ST6GALNAC5, PHLDB1, RASSF4, CNN2, PBX1, TRIM5, CALD1, EPS8L2, ANP32E, TUBA1B, SMAD6, CNN1, SLC25A1, MISP, PHGDH, PTMA, DNAJC5, DAAM2, DCHS2, PSMB5, PDLIM7,
MSMO1, CDK6, EIF4E2, MFAP5, HCFC1R1, FOXP1, MCM7, POLR2E, PLCXD1, LDHA, ARID1A, URGCP-MRPS24, POLD1, SLC38A2, TUBG1, MICA, PRSS2, SPTAN1, PSMD2, SEPTIN3, THAP8, MRFAP1, SRP14, ATP5MC1, CHST14,
TCP11L1, SGCB, ROGDI, BMP5, SALL2, TUBD1, SEMA3B, RPS11, FKBP1B, EZHIP, CRELD2, DDB2, ENO1, PDXK, TRIM58, ARID5B, CACNB3, PDHB, APEX2, CDKN1B, PHLDB2, DOCK2, MRPS34, ZSCAN2, HNRNPLL,
CKB, SRSF3, ZKSCAN2, ZNHIT1, PPME1, ACSL3, AP2M1, AHNAK2, TINAGL1, TRIM28, ZNF467, ADAMTS12, ARFGAP3, SNX5, EZR, ZMIZ1, AKR1B1, MPP2, NEURL1B, KRT17, RRP36, SEC62, NFATC2, B4GAT1, MICALL2,
MRI1, SLC44A2

Set: AA-94-TU18_10uM
Dose=10uM (Novartis)
